Staphylococcus epidermidis Macrophage 18hr GSE67427
Homo sapiens, Enrichr library RNA-Seq Disease Gene and Drug Signatures from GEO

Study: GSE67427
Set type: genes differentially expressed between conditions of a GEO RNA-seq study
Resource: http://www.ncbi.nlm.nih.gov/geo/

Up-regulated or higher (498):
AC010970, ACOD1, ACP2, ACSL1, ADAMTS14, ADAMTSL4, ADGRE1, ADGRE2, ADM, ADORA2A, AGTRAP, AK4, AKR1B1, AKT1S1, ALOX5AP, AMPD3, ANPEP, ANXA1, AP000769, APOL3, AQP9, ARFGAP3, ARHGAP31, ARID5A, ARLN,
ARRB2, ARRDC4, ASAP1, ATF5, ATOSB, ATP13A3, ATP6V1H, AZIN1, B4GALT1, BCL2A1, BCL3, BEST1, BHLHE41, BID, BNIP3, BST2, BTG1, BTN2A1, C1orf122, C1QTNF1, C3AR1, C5AR1, CA12, CALM1, CASP4,
CCL1, CCL13, CCL15, CCL18, CCL2, CCL20, CCL22, CCL23, CCL3, CCL4, CCL4L2, CCL5, CCL7, CCL8, CCND3, CD14, CD163, CD226, CD274, CD300C, CD300E, CD38, CD40, CD44, CD47,
CD48, CD55, CD63, CD82, CDA, CDC37, CDC42EP2, CDK5RAP2, CEBPB, CEMIP, CES1, CFB, CFLAR, CHI3L1, CHI3L2, CHST11, CIMAP1B, CISH, CKAP4, CLEC12A, CLEC4A, CLEC4D, CLEC4E, CLIC4, CMKLR1,
COL6A2, COL7A1, COXFA4L3, CRISPLD2, CSF2RA, CSTA, CTDSP2, CTSC, CTSH, CTSL, CXCL1, CXCL16, CXCL2, CXCL3, CXCL5, CXCL6, CXCL8, CYB5R3, CYBB, CYP1B1, CYP27A1, CYP27B1, CYTH4, CYTIP, DCUN1D3,
DENND3, DENND5A, DNAJB5, DOCK5, DRAM1, DSE, DTX2, DUSP1, EBI3, EFHD2, EHBP1L1, EHD1, EMILIN1, EML4, ENPP2, EPB41L3, EPOP, ETS2, FAM124A, FAM168A, FAM20A, FBXW5, FCAR, FCER1G, FCGR2A,
FCGR2B, FGR, FILIP1L, FMNL1, FOSL2, FPR1, FPR2, FTH1P7, FYN, G0S2, G6PD, GABARAPL1, GADD45G, GCH1, GDI1, GK, GLA, GLIPR2, GLRX, GLUL, GNA15, GPR68, GPR84, GPSM3, GRAMD1A,
GREM1, GRINA, GSTO1, H1-0, H1-10, H2AC19, H3-3B, HBEGF, HCK, HIF1A, HIP1, HLA-B, HLA-C, HLA-E, HLA-F, HLX, HMGN2P46, HS3ST3B1, HSD11B1, HSP90B1, HSPA6, HSPA7, ICAM1, IDO1, IER3,
IER5, IFI27, IFI6, IFITM3, IFNAR1, IFNGR2, IGSF6, IKBKE, IL10RA, IL10RB, IL1A, IL1B, IL1RN, IL2RA, IL2RG, IL3RA, IL4I1, IL4R, IL7R, INSIG2, IRAK3, IRF7, IRF9, ISG15, ITGA5,
ITGAV, ITGAX, ITGB3, ITGB8, JAK3, JAML, JUNB, KMO, KREMEN1, KYNU, LAT, LCP1, LILRA3, LILRB1, LILRB2, LILRB3, LILRB4, LIMK2, LITAF, LRP10, LRP12, LRRK2, LY6E, LYN, MADD,
MAOA, MAP1LC3A, MARCKSL1, MARCO, MCEMP1, MCL1, MEI1, METRNL, MINK1, MLLT6, MMP1, MMP14, MMP19, MMP7, MMP8, MMP9, MPZL1, MRC1, MRPS6, MSANTD3, MSC, MT1E, MT1F, MT1G, MT1H,
MT1M, MT1X, MT2A, MTF1, MTRNR2L1, MTRNR2L10, MTRNR2L11, MTRNR2L12, MTRNR2L4, MTRNR2L6, MTRNR2L8, MXD1, MYD88, MYL12A, MYL6, MYO1G, N4BP1, NAMPT, NAMPTP1, NCF1, NCF1B, NCF1C, NCOA4, NDP, NDRG1,
NDRG2, NDST1, NDUFV2, NECTIN2, NFE2L2, NFKB2, NFKBIA, NFKBIE, NFKBIZ, NIBAN2, NINJ1, NLRC5, NLRP3, NOTCH3, NR1H3, NR3C1, NT5E, NXF1, OAZ2, OLR1, OPTN, OS9, P2RX4, P4HA1, PCK2,
PCNX1, PDE4A, PDE4B, PDE4DIP, PDIA3, PDLIM7, PDPN, PFKFB3, PGD, PGK1, PID1, PILRA, PIM3, PLA2G7, PLAUR, PLD2, PLEKHO1, PLK3, PLSCR1, PMP22, PNKD, PNP, PNPLA6, PNRC1, PPARD,
PPBP, PPIF, PPP1R15A, PPP1R18, PRKCD, PROCR, PSMA6, PSME2, PSTPIP2, PTAFR, PTPN1, PTPN12, PTPRE, QSOX1, RAB13, RAB24, RAC2, RAI14, RALA, RELB, RGS16, RGS2, RHBDD2, RHBDF2, RHOC,
RHOQ, RILPL2, RIT1, RNF144B, RNF149, RNF19B, RP11-12A2, RP11-159J3, RRAD, RRAS, RUNX1, S100A10, S100A11, S100A8, S100A9, SAMSN1, SAT1, SBNO2, SCARF1, SCG5, SDC2, SDC4, SEMA4B, SEMA6B, SERPINA1,
SERPINB2, SERPINE1, SESN2, SH3BP5, SH3PXD2B, SHKBP1, SIGLEC1, SIK3, SIRPA, SLAMF1, SLAMF7, SLAMF8, SLC11A1, SLC15A3, SLC16A10, SLC1A3, SLC25A37, SLC2A3, SLC2A6, SLC31A2, SLC39A8, SLC3A2, SLC41A2, SLC43A2, SLC49A4,
SLC7A11, SMIM3, SMOX, SMPDL3A, SNX10, SOCS3, SOD2, SPHK1, SPI1, SPPL2A, SPTAN1, SQOR, SRC, SRGN, SRXN1, SSR2, ST3GAL1, ST3GAL2, STOM, SUSD6, TANK, TAP1, TAPBP, TBC1D9, TCIRG1,
TGM2, THEMIS2, TIMP1, TLR2, TMBIM1, TMEM115, TMEM132A, TMEM150B, TMEM50A, TMSB10, TNFAIP2, TNFAIP3, TNFAIP6, TNIK, TNIP1, TNIP3, TP53INP2, TPST1, TRAF1, TRAF3IP2, TREM1, TSC22D1, TXN, TXNIP, TYMP,
UBE2D1, UBE2J1, UCP2, UGP2, UNC13D, UPP1, UXS1, VASP, VCAN, VDR, VEGFA, VMP1, VPS37C, WARS1, WBP2, WI2-1896O14, WNT5A, WTAP, XAF1, ZC3H12A, ZMIZ2, ZMYND15, ZSWIM4

Down-regulated or lower (496):
ABHD12, ABHD2, ABI3, ACP5, ACTB, ACTG1, ACTR2, ACTR3, ADA2, ADAM8, ADAMDEC1, ADAP2, ADCY7, ADORA3, AHCY, AHNAK, AIF1, AKR1A1, AL513122, ALDH2, ALDOA, ANKH, ANXA2, AP1B1, AP1S2,
AP2A2, AP2M1, AP2S1, APEX1, APLP2, APOC1, APOE, ARHGAP4, ARHGDIA, ARHGDIB, ARL6IP4, ARPC1B, ARPC4, ARPC5, ASAH1, ATP1A1, ATP5F1A, ATP5F1B, ATP5F1E, ATP5MC2, ATP5MC3, ATP6AP2, ATP6V0C, ATP6V0D1, ATP6V1B2,
B2M, BCAP31, BLTP2, BLVRB, BSG, BTF3, C1QC, C3, C6orf62, CALM2, CALM3, CALR, CAMK1, CANX, CAP1, CAPG, CAPNS1, CAPZB, CARD9, CCT5, CCT6A, CCT7, CD151, CD36, CD4,
CD68, CD74, CD81, CD84, CD9, CD99, CFL1, CLTA, CLTC, CNDP2, COLGALT1, COMT, CORO1A, CORO1C, COTL1, COX4I1, CSDE1, CSF1R, CSK, CST3, CTSB, CTSD, CTSS, CTSZ, CYB561A3,
CYFIP1, DAB2, DDB1, DHCR24, DNMT1, DOCK2, DPP7, DYNC1H1, EEF1A1, EEF1B2, EEF1D, EEF1G, EEF2, EIF3A, EIF3B, EIF3C, EIF3K, EIF3L, EIF4A1, EIF4B, EIF4G1, EIF4G2, EIF4H, EIF5A, EIF5B,
EMP1, EMP3, ENG, ENO1, ERP29, FABP5, FADS1, FADS2, FASN, FAU, FCGR3A, FCGRT, FCN1, FLNA, FPR3, FSCN1, FTL, FUCA1, FXYD5, GAL3ST4, GALM, GANAB, GAPDH, GAS7, GDI2,
GLUD1, GM2A, GNAI2, GNAS, GNS, GPI, GPNMB, GPX1, GPX4, GRAMD4, GRB2, GRK2, GRN, GSN, GSTP1, H2AZ1, HCLS1, HDLBP, HEXA, HEXB, HK1, HK3, HLA-DPA1, HLA-DPB1, HLA-DRA,
HLA-DRB1, HM13, HMGA1, HMGB1, HMGN2, HMOX1, HNRNPA1, HNRNPA2B1, HNRNPA3, HNRNPAB, HNRNPC, HNRNPF, HNRNPH1, HNRNPK, HNRNPU, HSP90AA1, HSP90AB1, HSPA5, HSPA8, HSPA9, HSPD1, HTRA1, IDH1, IDH2, IFI30,
IGF2R, IGFBP4, IL1R2, IL6, ILF3, IMPDH2, INPP5D, IRAK1, ITGB2, ITGB5, ITM2B, IVNS1ABP, KCNAB2, KCTD12, KIAA0930, KPNB1, LACC1, LAMP1, LAPTM5, LASP1, LDHA, LDHB, LGALS3, LGALS9, LGMN,
LHFPL2, LIMS1, LIPA, LMNA, LRP1, LSP1, LTA4H, LYZ, M6PR, MACROH2A1, MAFB, MAN2B1, MAT2A, MAZ, MCM3, MCM5, MCM7, ME2, MFSD1, MGAT1, MLEC, MMP2, MPEG1, MPP1, MRC2,
MSN, MSR1, MT-ATP6, MT-CO1, MT-CO2, MT-CO3, MT-CYB, MT-ND1, MT-ND2, MT-ND4, MT-ND5, MTND2P28, MYH9, MYO9B, MYOF, NACA, NAP1L1, NBL1, NCF4, NCKAP1L, NCOR2, NDUFV1, NISCH, NME2, NONO,
NPC2, NPM1, NRP1, NUCLEOLIN, OAS3, OAZ1, PA2G4, PABPC1, PARP1, PCBP2, PCNA, PDIA6, PDXK, PEA15, PEBP1, PFN1, PGAM1, PHB1, PIEZO1, PKM, PLAU, PLCB2, PLD3, PLEC, PLEKHB2,
PLEKHO2, PLTP, PLXNB2, PLXND1, POLR2E, PPIA, PPP1R14B, PPT1, PRDX1, PREX1, PRKDC, PRNP, PRPF8, PSAP, PTBP1, PTGES3, PTMA, QKI, RAB31, RAB5C, RACK1, RAN, RANGAP1, RAPGEF1, RCC2,
RGS10, RHOA, RNASE1, RNASET2, RNF130, RNH1, RPL10, RPL10A, RPL11, RPL12, RPL13, RPL13A, RPL14, RPL15, RPL17, RPL18, RPL18A, RPL19, RPL21, RPL22, RPL23, RPL23A, RPL24, RPL26, RPL27,
RPL27A, RPL28, RPL29, RPL3, RPL30, RPL31, RPL32, RPL34, RPL35, RPL35A, RPL36, RPL36A, RPL37, RPL37A, RPL38, RPL4, RPL41, RPL5, RPL6, RPL7, RPL7A, RPL8, RPL9, RPL9P8, RPLP0,
RPLP1, RPLP2, RPN1, RPN2, RPS10, RPS11, RPS12, RPS13, RPS14, RPS15, RPS15A, RPS16, RPS17, RPS18, RPS19, RPS2, RPS20, RPS21, RPS23, RPS24, RPS25, RPS27A, RPS28, RPS29, RPS3,
RPS3A, RPS4X, RPS5, RPS6, RPS7, RPS8, RPS9, RPSA, RTN4, RXRA, S100A4, S100A6, SAMHD1, SCAMP2, SCARB2, SCD, SDCBP, SELENOP, SERBP1, SERF2, SET, SGPL1, SH3BGRL3, SH3KBP1, SLC12A7,
SLC16A1, SLC25A3, SLC25A5, SLC25A6, SLC37A2, SLC43A3, SLC7A8, SLCO2B1, SND1, SNRNP70, SNX2, SORL1, SPP1, SQSTM1, SRRM2, SRSF1, SRSF2, SRSF3, STAB1, STAT1, TACC3, TAGLN2, TBC1D9B, TBXAS1, TGFB1,
TGFBI, TGFBR1, THBD, TIMP2, TKT, TLN1, TMBIM6, TMED10, TMEM109, TMEM119, TMSB4X, TNFRSF11A, TPCN1, TPD52L2, TPM3, TPP1, TREM2, TRIM28, TRPM2, TSPO, TTYH3, TUBA1A, TUBA1B, TUBA1C, TUBB,
TUBB4B, TUBGCP2, TUFM, TYROBP, UBA52, UQCRC1, VAMP8, VASH1, VAT1, VDAC1, VIM, VSIG4, WDR11, XRCC5, XRCC6, YBX1, YWHAE, YWHAG, YWHAH, ZMIZ1, ZYX
